PDGFRA knockdown 96h MCF7
Homo sapiens, Enrichr library L1000 Kinase and GPCR Perturbations

Set type: genes differentially expressed after knockdown, knockout, mutation or overexpression of the named gene
Resource: https://clue.io/

Up-regulated or higher (300):
AAGAB, AARSD1, ABCD1, ABHD18, ABHD6, ABRAXAS2, ACHE, ACSBG1, ADAM22, ADAM3A, ADCY2, ADGRE5, ALDOA, ANKRD34C, AQR, ARFGEF2, ARIH2, ARSB, ASB4, ATG13, ATG5, ATP2B3, ATPAF2, AVPR1A, AVPR2,
B3GALT5, BCO1, BCORL1, BEND5, BMP3, C19orf73, CABP2, CACNA1F, CACNA1G, CACNB1, CADM3, CADM4, CCDC40, CCNA1, CD300C, CDC73, CDH8, CEP250, CFAP46, CHRM4, CHRNA6, CHRND, CISD1, CLCN6, CNOT4,
CNOT6, COQ3, CROCC, CRYBA1, CRYGA, CSPP1, CTBP2, CTNNBIP1, CTNS, CUL9, DCAF1, DDIT4, DELEC1, DHX32, DIAPH2, DLX4, DNAJA4, DNAJC17, DNALI1, DOCK5, DUSP21, EEA1, EIF2B2, EIF4G3, EMX1,
EPS8L1, ERMAP, ETV3, EXOG, FAM120C, FBXL15, FBXW10B, FIG4, FOXB1, FRAS1, GAB1, GALR2, GATB, GBX1, GFRA2, GHRHR, GIT2, GJA9, GNRH2, GOLGA6A, GPR173, GPR85, GRM2, GUCY2D, H2AP,
H4C7, HCG4B, HMGB1, HNF1A, HPS1, HPS5, HRC, HSF2, HTR1B, IFNA14, IFT54, IGF1R, IL16, IL18BP, INCENP, INHBC, INPP4A, IPO8, IPPK, IQSEC3, IRF9, IRGC, KANSL3, KAZN, KCNJ2,
KCNK12, KDM8, KIF25, KPNA1, LAMA2, LAP3, LGALS8, LIMK2, LINC00328, LINC01587, LOC100505870, LOC257152, LOC440792, LOC441601, LPCAT4, LRIT1, LRRTM4, LY6G6E, MAG, MAGEC2, MAGEL2, MAGI1, MAP3K7, MAPK4, MAPKAPK5-AS1,
MAX, MC3R, MCF2, MCM3AP, MED12, MED6, MGAT3, MILR1, MIP, MLLT10, MLN, MOS, MRPS10, MSH4, MYEF2, MYO3A, MYOZ2, NAA11, NCR1, NDOR1, NDUFAF7, NECTIN1, NEUROG3, NMBR, NRIP2,
NSFL1C, NTN3, NUP54, OR7E24, OSBPL7, PARD6B, PCDHA5, PCDHGA11, PCID2, PDE12, PGGT1B, PGPEP1, PIWIL2, PLEKHA8P1, PLSCR2, PODNL1, PPA1, PPIA, PPP1R2C, PPP4R4, PQBP1, PRDM10, PRDM5, PRDM9, PRUNE1,
PTGER1, PURA, QKI, QPCTL, R3HCC1L, RAB11FIP3, RAB40A, RAB40AL, RAD51D, RALGAPB, RANBP17, RARB, RARS1, RBMXL2, RCVRN, RFX1, RFXANK, RFXAP, RIOK3, RLBP1, RNF6, RPAP3, RPL13A, RPL27, RPL29,
RPL32, RPS14, RPS16, RPS3, RPS6, RREB1, RRH, S100G, S1PR5, SAP30L, SCAND2P, SCNN1D, SEC14L3, SGCD, SIRT7, SKIL, SLC20A2, SLC2A11, SLC35H1, SLC36A1, SLC39A9, SLC8A1, SMAD5-AS1, SMCP, SMG7-AS1,
SMG9, SNX1, SPHK2, SPOCK2, SPTBN5, SRC, SSX5, STIM1, STX7, SYCP1, SYNGR4, SYNJ2BP, TAF12, TAF7L, TAS2R3, TBC1D22B, TCF20, TCP10L, TEX13A, TICAM1, TLL2, TM4SF5, TMEM127, TMEM8B, TMEM94,
TMPRSS15, TNKS, TNNI3K, TPM3, TPT1, TREH, TREML2, TRIM23, TSLIG3A, TTC22, UIMC1, USP27X, VPS13A, VPS26A, WNT2B, WNT6, XRCC3, YTHDC1, ZNF224, ZNF235, ZNF324, ZNF335, ZNF343, ZNF778, ZPR1P1

Down-regulated or lower (300):
ACOXL ADGRF1 ADORA1 AGFG2 AIF1 ALG12 ALKBH4 ALOX12 AMN ANKMY1 ANP32CP AOC4P AP1G1 AQP6 ARSJ ASCL3 ATF7IP ATXN8OS BBS10 BLZF1 BRD7P3 BRDT BTNL2 C13ORF41 C2CD5
CACNA1C CACNG5 CASC3 CASR CBL CCDC30 CCDC71 CCDC9 CCKAR CCR4 CDH9 CDKL2 CELF3 CEP15 CEP41 CFAP68 CFAP70 CFTR CHAT CHRNE CLASP2 CLDN14 CLIC4 CMKLR2 CNGB1
CNTNAP1 COL18A1 COPE CPLX2 CRTC1 CYCS CYP3A43 DCLK2 DDR1-DT DLGAP1 DNAAF8 DNASE1L3 DPF1 DTX2P1-UPK3BP1-PMS2P11 E2F3 EEF2 ELAVL3 ELK1 EMC8 ERAP1 EXOC6B EXOSC1 FABP2 FAM153A FAM224A
FBXO22 FGD2 FGF23 FLJ21369 FSCN3 GABARAPL3 GABRG3 GARNL3 GCGR GDAP1L1 GEMIN2 GIPR GJA8 GJD2 GLRA3 GNAT1 GNG4 GPATCH4 GRIA3 GRM8 GVINP1 H2BC12 H2BC13 H4C13 HAB1
HCG26 HDGFL3 HK3 HNRNPA3P1 HNRNPDL HOXA3 IFNA2 IFNA6 IGHG1 IL21 IL3 INSL5 ITGB5 KCNC2 KCNH4 KCNJ5 KHDC1L KIAA0087 KIF24 KLF15 KLF17P1 KLHL23 KLHL25 KRT19P2 KRT35
KRT36 KRT37 KRT38 KRT84 KRTAP1-3 KRTAP9-9 KSR1 LILRA5 LINC01558 LINC02249 LOC100129648 LOC100287483 LOC100507284 LOC644450 LOC730227 LRRC75B MAGOH2P MAML1 MAP3K9 MAP4K5 MAPK8IP2 MASP1 MATN3 MCFD2 MED14
MED16 MIA2 MIF MINK1 MROH9 MSH6 N4BP1 NAG18 NASP NCBP2 NDUFAF5 NHLH1 NIN NOS1 NPHP1 NPHS1 NPPA NUDT1 NUDT7 NYX ONECUT1 OR1F2P OR2J2 OR52A1 OR7A10
OR7C1 P2RY4 PABPC1 PAFAH1B1 PAPPA2 PARL PBOV1 PCDHGA1 PCYT1B PDC PDX1 PELP1 PFN1 PGAP6 PIN1P1 PLAAT2 PLPPR2 POLG POU2F3 POU6F1 PPP6R1 PRKAA2 PRKACG PSD PSMB8
PSMD2 PTPN1 PUF60 RAN RASAL2 RBMY2FP RBP3 RCC1L RCE1 RDH8 REPIN1 RFX3 RGSL1 RHO RNF186 RNF40 RPIA RPL11 RPS24 RUNX1 RUNX2 S100A5 SBF1 SEMA6D SENP5
SFMBT1 SHANK2 SHPK SIGLEC8 SIM1 SLC19A4P SLC25A6 SLC35F2 SLC5A7 SLC6A2 SLIT1 SLITRK3 SMAD9 SMIM2 SMIM8 SORBS3 SP4 SPN SPX SRCAP STAG3 STAMBPL1 STK11 SYNJ2 TACR1
TAS2R14 TAS2R16 TAS2R7 TBR1 TCL6 TENM4 TESPA1 TFAP4 THRA TIGD6 TM9SF3 TMED9 TMEM132A TMEM248 TNFSF11 TNPO2 TNR TOP3A TRAK2 TRAV8-3 TRBC2 TRPV5 TTC33 TTTY15 TTTY2
TUB UBE2D1 ULBP1 ULK4 UTF1 VAMP7 VASH2 VENTXP1 WDR62 WDR83OS YIF1B YME1L1 ZFP37 ZFR2 ZMYM6 ZNF250 ZNF355P ZNF44 ZNF471 ZNF484 ZNF549 ZNF586 ZNF613 ZNF646 ZZEF1
